Organism: Mus musculus (genes given as human orthologs)
Source: Harmonizome dataset RummaGEO Gene Perturbation Signatures
Set type: gene perturbation
Association: gene-gene perturbation associations by differential expression of genes across RNA-seq samples from NCBI GEO
Measurement: gene expression by RNA-seq

Decreased expression (906):
ABCD2, ABCE1, ABI1, ABLIM1, ACADL, ACCS, ACER2, ACP2, ACSF2, ACSL1, ADAM23, ADI1, ADORA1, AFF2, AGBL4, AGT, AIM2, AIMP2, AK5, AKAP7, ALPK2, AMPD3, ANAPC10, ANAPC16, ANK3,
ANKRD13B, ANKRD34C, ANKRD49, ANKRD55, ANKS1B, ANKUB1, ANO3, ANTXR1, ANXA5, AP1S3, AP3M1, APBB1IP, APC, AQP4, ARHGAP20, ARHGAP21, ARHGAP36, ARHGEF9, ARL8A, ARL8B, ARMC10, ARMCX2, ARPC2, ARRB2, ARSB,
ARSK, ASB13, ASCL1, ASDURF, ASS1, ATN1, ATP1B2, ATP5IF1, ATP6V1D, ATP6V1G2, ATXN2, ATXN7L1, B2M, B3GALT1, B4GALNT1, BAK1, BAZ2B, BBOX1, BBS7, BCAS1, BCL6, BCL9, BEND6, BMP3, BMPR1A,
BOLA3, BRD10, BRD4, BTBD8, BUD13, C12orf56, C1orf21, C22orf15, C2orf80, C8orf48, CA10, CA3, CA5B, CABCOCO1, CACNA2D2, CACNG2, CACNG3, CACNG4, CACNG7, CADM2, CALCOCO1, CALD1, CALR, CAMK2A, CAP1,
CAP2, CAPZB, CARD6, CARMIL1, CBLL1, CBLN1, CBR4, CC2D2A, CCDC160, CCDC166, CCDC190, CCDC80, CCK, CCNG1, CCNK, CD24, CD38, CD44, CD9, CDC40, CDH10, CDH11, CDH4, CDH8, CDK14,
CDKL4, CEND1, CEP15, CEP295, CFAP126, CFAP144, CFAP206, CFAP221, CFAP276, CFAP68, CFAP95, CFL1, CHD9, CHEK2, CHERP, CHI3L1, CHN1, CHRNB4, CHST12, CHST3, CIBAR1, CLIP3, CLU, CLVS1, CLYBL,
CNOT2, CNOT3, CNOT4, CNTN6, CNTNAP5, COX16, COX20, CPLX2, CPNE4, CPOX, CPPED1, CR2, CRADD, CRB1, CREB5, CREG1, CREG2, CSF1, CSRP1, CSTF2, CTCFL, CTSA, CUX2, CWC15, CXCR4,
CXXC4, CYBRD1, CYCS, CYFIP2, DAB1, DAB2, DCDC2, DDAH1, DERPC, DGKK, DHDH, DIAPH2, DLX5, DLX6, DNAJB9, DNAJC30, DNAJC8, DNM1L, DNTTIP2, DOCK10, DPP10, DPP6, DRC5, DRC9, DRP2,
DSCAM, DSCAML1, DSG2, DUSP18, DUSP19, DUSP23, DYNC1I2, DYNLL1, DYNLRB1, DYNLRB2, DZIP1, E2F8, EBF1, EBF4, ECHDC1, ECM2, EDNRB, EEF1A1, EFHD1, EGFL6, EID1, EIF2A, EIF4ENIF1, ELAVL4, ELFN1,
ELMOD1, ELOA, EMC2, EMCN, EMSY, ENKUR, ENPP2, ENPP5, ENPP6, EPAS1, EPB41L4A, EPB41L4B, EPHX1, EPS15, EPS15L1, ERLEC1, ERMN, ETV1, EVI2A, EXOSC1, F2RL1, FA2H, FADS1, FADS2, FAM107A,
FAM120A, FAM161B, FAM171B, FAM177A1, FAM193A, FAM217B, FAM237A, FAM81A, FAT3, FBXO11, FBXO16, FDFT1, FECH, FERMT2, FGD6, FGF1, FGF12, FKBP1A, FLI1, FMN2, FMO1, FN3KRP, FNBP4, FNTB, FOLH1,
FOXP4, FRG1, FRMD4B, FRMPD3, FRS2, FTO, FUT8, FXYD1, FXYD3, FYCO1, FYRD1, GAB1, GABARAP, GABBR2, GABRA1, GABRA5, GABRB1, GABRB3, GABRQ, GAPDH, GATAD2B, GATC, GATM, GCLC, GDI1,
GDI2, GDPD2, GET3, GFAP, GHRH, GHRL, GJC3, GLUL, GM2A, GNAI2, GNAO1, GNG12, GNG2, GOLM2, GORASP2, GPBP1L1, GPHN, GPR17, GPR50, GPS2, GPX3, GRAP2, GRIA1, GRIA3, GRID2,
GRM7, GSG1L, GSK3A, GUCY1A1, GYG1, H3C13, HAPLN4, HDDC3, HEPACAM, HIVEP2, HIVEP3, HLF, HMGB1, HNF1B, HNRNPUL1, HSBP1, HSPB6, HSPB8, IDH3G, IFNAR2, IGLON5, IGSF11, IL23A, ILK, INA,
INTS4, INTS9, IQSEC2, IRAK1, IRAK1BP1, IRF2, ISCA2, ITGA2, ITIH3, JAM2, JHY, KCNIP1, KCNIP3, KCNIP4, KCNJ10, KCNJ16, KCNJ3, KCTD4, KIFC2, KLF3, KLHL20, KLHL31, KMT2E, KPNA3, KRAS,
KRT222, L1CAM, LACTB2, LAMP1, LAMP2, LAMP5, LARP1, LAYN, LBHD1, LCP1, LDB2, LDLRAD3, LGALS9, LGI1, LGMN, LGR6, LHFPL3, LIAT1, LIMCH1, LIN54, LIPE, LIPT2-AS1, LMO4, LPAR4, LRRC3B,
LRRC49, LRRC4C, LRRC55, LRRC57, LRRC75B, LRRN1, LRRN3, LRRTM3, LRRTM4, LUZP2, LXN, LY86, LYRM4, MAD2L1, MAF, MAGI2, MAML2, MAMLD1, MANEA, MAOB, MAP3K1, MAP4, MAPK1, MAPK10, MAPRE2,
MAPRE3, MBD5, MDC1, MDK, MED14, MED19, MEIS2, MERTK, MFAP3L, MID2, MINAR1, MIP, MLF2, MLLT11, MME, MOB3B, MORN2, MPHOSPH6, MR1, MRAS, MRC2, MRO, MRPL39, MRPL40, MRPL42,
MRPL50, MRPS15, MRPS18B, MRPS25, MT3, MTPN, MTRFR, MTUS1, MTUS2, MUC2, MYADM, MYL12B, MYLIP, MYOC, NABP2, NAV2, NBN, NCALD, NCOA6, NCOR1, NDRG2, NDRG3, NECAB1, NECAB2, NFASC,
NFE2L2, NFIA, NFIC, NFIX, NFU1, NHS, NIPAL1, NME5, NNAT, NONO, NPAT, NPNT, NR3C1, NRBP2, NRP2, NRSN2, NSDHL, NTAN1, NTM, NTNG1, NTRK2, NUDCD1, NUP88, OCIAD2, OGFRL1,
OLA1, OMG, ONECUT3, OPRK1, OR52D1, OR6K2, OR8I2, OSBPL2, OSMR, OST4, OXSM, P2RY12, P2RY13, P4HA3, PA2G4, PABIR1, PADI2, PAK1, PAK2, PAK5, PAPOLG, PAPSS2, PARP8, PARVA, PARVB,
PBX3, PCDH15, PCDH20, PCDHA5, PCDHGC4, PCGF2, PCP4, PCP4L1, PCYT1B, PDE1A, PDE8A, PDGFA, PDK2, PDPN, PDS5B, PENK, PFN1, PHACTR1, PHACTR4, PHF12, PHYH, PHYHIPL, PID1, PIERCE1, PIERCE2,
PIGU, PINX1, PIP4K2A, PIPOX, PITPNA, PKN1, PKNOX2, PLAGL1, PLCB4, PLD5, PLEKHB1, PLEKHG1, PLEKHO2, PLIN1, PLOD2, PLPP3, PLSCR4, PLXNA2, PNMA8C, PNPT1, PNRC2, POLD3, POLR2J, PON2, POP4,
POU2F2, POU3F2, PPP2R2A, PPP2R3A, PPP2R5D, PPP3CA, PPT1, PRAF2, PRELP, PRKAA1, PRKCG, PRKCQ, PRMT5, PROCA1, PROSER3, PROX1, PRR36, PRR5, PRRC2A, PRRC2C, PRRG1, PRRT1, PRRT2, PRRX1, PRSS35,
PRXL2A, PSIP1, PSME1, PSME3, PSTPIP2, PTGER1, PTP4A2, PTPN18, PTPRA, PTPRD, PTPRM, PTPRO, R3HDM1, R3HDM2, RAB11FIP2, RAB3B, RAB3C, RAB5B, RAB6A, RAB7A, RAB9A, RAB9B, RABL2B, RAC1, RAD23B,
RAI2, RAP1GAP, RASSF2, RBBP6, RBBP9, RBFOX1, RBFOX3, RBIS, RBM22, RBM48, REEP3, REPS1, RERE, RESF1, RFTN2, RFX4, RGMA, RGS17, RGS20, RGS7, RHOA, RIMS2, RNPS1, ROBO2, ROBO3,
RPF1, RPH3A, RPL21, RPL23, RPL5, RPP30, RPP38, RPS24, RPS26, RRAS, RSPH4A, RSU1, RTF1, RTL9, RUNX1T1, S100A1, S100A11, S100A6, S100PBP, S1PR1, SALL1, SAMD12, SAMD7, SAMTOR, SAP130,
SAP18, SAP25, SASS6, SAXO4, SBF2, SCAF4, SCG3, SCNN1A, SCRG1, SEC14L2, SELENOP, SEMA5A, SEMA6A, SEMA6D, SEPTIN3, SEPTIN7, SERPINE2, SEZ6, SF3A2, SFR1, SFRP1, SFXN1, SFXN4, SGCE, SGIP1,
SH3GL2, SH3GLB1, SHISA9, SHISAL1, SHOC2, SHROOM2, SIMC1, SIRPA, SLC14A2, SLC16A10, SLC16A2, SLC1A3, SLC25A23, SLC35F1, SLC39A12, SLC6A6, SLC9B2, SLITRK1, SLITRK3, SLITRK5, SMAD9, SMAP1, SMAP2, SMG7, SMPDL3A,
SNAI2, SNAP25, SNAP29, SNCAIP, SNCB, SNRNP27, SNRPA, SNRPC, SNRPF, SNTB1, SNX3, SNX32, SNX4, SNX7, SOD3, SORBS1, SORBS2, SORBS3, SP2, SPARC, SPARCL1, SPATA18, SPATA6L, SPMIP6, SPOCK1,
SPOCK2, SRCAP, SRFBP1, SRGAP1, SRGN, SRI, SRP72, SRRM1, SRRM2, SSBP2, SSBP3, SSC5D, SSR3, ST18, ST6GAL2, ST8SIA2, STAMBP, STC1, STEAP2, STEAP3, STK26, STK32B, STPG1, STX1B, STXBP1,
STXBP4, STXBP6, SULF2, SUMO2, SUSD2, SYN1, SYNDIG1L, SYNPO2, SYT11, SYT6, SYTL2, TAB2, TACC2, TAF3, TAF9, TAF9B, TAGLN2, TANK, TBC1D22B, TBC1D5, TCEAL8, TCERG1L, TCF7L1, TCF7L2, TEAD1,
TET1, TEX9, TFG, TGFB2, TGIF1, THOC2, THY1, TIMP3, TIPE3, TJP1, TLK1, TLR3, TMC7, TMCC1, TMEM100, TMEM106C, TMEM108, TMEM131, TMEM184C, TMEM200A, TMEM209, TMEM254, TMEM278, TMEM69, TMOD1,
TMSB10, TMTC3, TNR, TOM1L1, TOMM6, TP53, TPCN1, TPM1, TPMT, TPP1, TPPP, TRAPPC1, TRIM13, TRIM24, TRMT1L, TSG101, TSHZ2, TSPAN18, TTLL10, TUBB4A, TUSC1, TWF1, TXNDC12, UBAP2L, UBE2D1,
UBE2D3, UBE2L3, UBE2N, UBE2Q1, UBE2R2, UBP1, UFSP2, ULK4, UQCRB, USP54, VAMP2, VCAM1, VCAN, VMA21, VMA22, VPS25, VPS26A, VSNL1, VWA5B1, WAC, WASHC2C, WASL, WBP2, WIPF2, WIPF3,
WTAP, XPR1, XTBD1, XYLB, YBX1, YLPM1, YPEL1, YWHAB, YWHAE, ZBED3, ZBTB44, ZC3H14, ZC4H2, ZDHHC9, ZEB1, ZEB2, ZFC3H1, ZFP36L1, ZFP37, ZFP91, ZFR, ZHX1, ZMIZ1, ZMYND11, ZNF143,
ZNF207, ZNF25, ZNF385B, ZNF608, ZNF8, ZNF804A

Gene set: GSE148252_7_v_4_npas4_mouse
ct17 1 light pulse wt condition dark superchiasmatic nuclei age 11 12 weeks sex male protocol vs npas4 ko condition light superchiasmatic nuclei age 11 12 weeks sex male na protocol 1 (RummaGEO, )
Study: GSE148252
Link: https://rummageo.com/term-search?q=GSE148252
